# TRO

Organism: Homo sapiens
Source: CM4AI KOLF21J CRISPRi Gene Perturbation Atlas, Harmonizome

Up-regulated genes (258):
ESR1, PNMA6F, C19orf67, LLPH, SPOCK2, TBX15, SPHK1, ABCB1, VWA3A, SPINT3, GNPDA2, CTDSPL, GJB5, SH3BP1, GPAT3, P2RY8, GJD4, PSORS1C1, DERPC, PRB4, MGAT2, C2CD4A, CBLN3, SH3BP5L, NPC1L1,
OR4M2, ZBTB35, CTXN2, ADGRA1, FGF9, MMP10, ESRRG, FGL2, HORMAD2, ATP2B3, SPMIP10, NUPR1, GNAS, C8orf48, ISLR, TENT5D, CFI, CER1, PRELP, MCM6, CFAP100, OXGR1, AKR7L, KPNA2, DPP7,
NFE2L1, RSPH10B, LOC124902436, OXCT2, CCDC112, CIMIP7, CISD2, H2BC11, PMP2, CACNA1I, MTMR2, DOK7, OR10A5, FOLH1, CLTC, BCO2, DCAF12L1, MAGOH, FRMPD1, NDUFA13, LNX2, KLF4, KLHL35, NPFFR1, EGR2,
KY, YME1L1, PRR12, SSC5D, C11orf86, TCFL5, ZNF625, FAM20C, SCN2B, MMP28, MAB21L3, BCL2L15, NEK2, GATA4, RAB11FIP4, TSKS, CFAP45, CARD19, CLCF1, OR2AG1, DUSP3, SERPINA12, OR56B2, PSAT1, SLCO2B1,
NLRP14, TSHZ2, PIK3R6, SAXO4, ZCCHC12, SLC22A13, IGSF8, UBE2W, KCNJ2, SLC5A7, RAG2, PRPF19, DMRT2, EMILIN1, SERPIND1, LOC124904542, PLA2G2A, ANKRD30A, ECHDC2, BSND, LMNTD2, TMEM86A, IGFL2, PLAAT4, LTF,
SLC11A1, PRDM7, TMEM132E, DPAGT1, MZB1, CCDC17, GGN, BAHCC1, ZNF141, LOC124903372, GPR17, ZCCHC18, C10orf90, ABCF2, IL12RB1, AZIN2, SHCBP1L, PDCD6IP, GPR150, IFIT1B, C17orf114, SPRR2F, C5AR1, NDNF, LRRC25,
SOAT2, TSPAN1, CCNI2, CLEC12A, TLR1, RTL8A, OR6X1, CLEC9A, BLACAT1, B3GNT8, CALML4, CORO6, APOA5, ADTRP, SLC29A3, TCP11X2, HES3, ARHGAP36, CD8A, POLR3H, H4C12, NGB, VKORC1L1, AZGP1, GIP,
VWA5B2, CCN3, IL31RA, BORCS5, BHLHE40, HARS2, AHSG, TEKT3, CARNS1, GBX2, MLANA, CIMIP4, NXPH3, ZNF233, PPIL1, LMX1A, PAX7, HSD17B13, CYP1A2, EBF2, PRB2, WNT9B, DYDC1, ZNF491, CRYGB,
GOLGA6L7, OR52E5, NUTM2A, PSCA, APOB, MYRF, MIOX, PAX2, LDB3, P2RX1, LY6K, HAL, DTYMK, C9, CELA2A, ZNF285, TMEM150B, SYT5, PRR15L, DDI1, ZPBP, KCNG2, ZNF488, ACP7, PRSS21,
MAB21L2, CCR3, FAM221B, NPEPPS, GHRH, EPOP, SMCO2, ENTPD2, ODF1, SHBG, RGMA, TEX19, NSMCE3, MIB1, KRT86, RSAD2, TAS2R13, CA5B, AKAP7, PITX2, PTPRM, PRAP1, RAX2, C22orf42, SH2D6,
YPEL3, TMEM132C, FOXN4, GDF7, CCDC85B, ADAM2, SLFN13, GPR12
